Set: CPC012 VCAP 24H-geldanamycin-10.0
Species: Homo sapiens
Database: Enrichr library LINCS L1000 Chem Pert
Set type: genes differentially expressed after treatment with a drug or compound
Resource: https://clue.io/

Up-regulated or higher (29):
- BLOC1S1 (biogenesis of lysosomal organelles complex 1 subunit 1)
- ATP8A1 (ATPase phospholipid transporting 8A1)
- EGOT (eosinophil granule ontogeny transcript)
- GLI2 (GLI family zinc finger 2)
- PKP3 (plakophilin 3)
- HESX1 (HESX homeobox 1)
- RFX1 (regulatory factor X1)
- MAPKBP1 (mitogen-activated protein kinase binding protein 1)
- TCEA2 (transcription elongation factor A2)
- CRYZ (crystallin zeta)
- MAU2 (MAU2 sister chromatid cohesion factor)
- GRM1 (glutamate metabotropic receptor 1)
- DCLK1 (doublecortin like kinase 1)
- CD8B (CD8 subunit beta)
- BMP7 (bone morphogenetic protein 7)
- HNRNPL (heterogeneous nuclear ribonucleoprotein L)
- TOP2A (DNA topoisomerase II alpha)
- CD4 (CD4 molecule)
- CREB3L1 (cAMP responsive element binding protein 3 like 1)
- CASKIN2 (CASK interacting protein 2)
- CDKN2A (cyclin dependent kinase inhibitor 2A)
- CDC14A (cell division cycle 14A)
- CALM1 (calmodulin 1)
- ACTB (actin beta)
- TNFRSF11B (TNF receptor superfamily member 11b)
- LMO4 (LIM domain only 4)
- BSPRY (B-box and SPRY domain containing)
- CRB1 (crumbs cell polarity complex component 1)
- ANKRD12 (ankyrin repeat domain 12)

Down-regulated or lower (24):
- ANK1 (ankyrin 1)
- ATP6V1D (ATPase H+ transporting V1 subunit D)
- BTD (biotinidase)
- CASP1 (caspase 1)
- CD163 (CD163 molecule)
- CIZ1 (CDKN1A interacting zinc finger protein 1)
- CLTA (clathrin light chain A)
- DDX27 (DEAD-box helicase 27)
- DLEC1 (DLEC1 cilia and flagella associated protein)
- DUSP3 (dual specificity phosphatase 3)
- FOLH1 (folate hydrolase 1)
- FXYD3 (FXYD domain containing ion transport regulator 3)
- GABRG2 (gamma-aminobutyric acid type A receptor subunit gamma2)
- GAPVD1 (GTPase activating protein and VPS9 domains 1)
- GM2A (ganglioside GM2 activator)
- GUCY1A2 (guanylate cyclase 1 soluble subunit alpha 2)
- HFE (homeostatic iron regulator)
- HMBS (hydroxymethylbilane synthase)
- HTR3A (5-hydroxytryptamine receptor 3A)
- IGFBP1 (insulin like growth factor binding protein 1)
- LHX1 (LIM homeobox 1)
- OXCT1 (3-oxoacid CoA-transferase 1)
- PPP6R1 (protein phosphatase 6 regulatory subunit 1)
- SKIC2 (SKI2 subunit of superkiller complex)
